CRCGN008_HEPG2_24H:I10
Homo sapiens, Harmonizome dataset Carcinogenome Chemical Perturbation Carcinogenicity Signatures

1,1-dibutyl-2-oxohydrazine 2.69 um perturbation at 24 h in HEPG2 (Carcinogenome)

Set type: small molecule perturbation
Association: gene-small molecule perturbation associations by differential expression of gene following small molecule perturbation
Measurement: gene expression by L1000 assay

Increased expression (70):
- NOTCH1 (notch receptor 1)
- LAGE3 (L antigen family member 3)
- HLA-DMA (major histocompatibility complex, class II, DM alpha)
- P4HTM (prolyl 4-hydroxylase, transmembrane)
- INPP4B (inositol polyphosphate-4-phosphatase type II B)
- LOC122526780 (uncharacterized LOC122526780)
- CCL2 (C-C motif chemokine ligand 2)
- ABCC5 (ATP binding cassette subfamily C member 5)
- AMDHD2 (amidohydrolase domain containing 2)
- DYRK3 (dual specificity tyrosine phosphorylation regulated kinase 3)
- MELK (maternal embryonic leucine zipper kinase)
- GPER1 (G protein-coupled estrogen receptor 1)
- SNAP25 (synaptosome associated protein 25)
- CDPF1 (cysteine rich DPF motif domain containing 1)
- CD40 (CD40 molecule)
- DCUN1D4 (defective in cullin neddylation 1 domain containing 4)
- LPO (lactoperoxidase)
- RXYLT1 (ribitol xylosyltransferase 1)
- MMP2 (matrix metallopeptidase 2)
- IKBKE (inhibitor of nuclear factor kappa B kinase subunit epsilon)
- LPAR2 (lysophosphatidic acid receptor 2)
- DHDDS (dehydrodolichyl diphosphate synthase subunit)
- PRB3 (proline rich protein BstNI subfamily 3)
- BIRC2 (baculoviral IAP repeat containing 2)
- HTN3 (histatin 3)
- MUC7 (mucin 7, secreted)
- TIAM1 (TIAM Rac1 associated GEF 1)
- SLC7A10 (solute carrier family 7 member 10)
- PRB4 (proline rich protein BstNI subfamily 4)
- JADE2 (jade family PHD finger 2)
- EGFL8 (EGF like domain multiple 8)
- CXCR5 (C-X-C motif chemokine receptor 5)
- TXNL4B (thioredoxin like 4B)
- LTB (lymphotoxin beta)
- PRH1 (proline rich protein HaeIII subfamily 1)
- AQP7 (aquaporin 7)
- APBB2 (amyloid beta precursor protein binding family B member 2)
- KCNIP2 (potassium voltage-gated channel interacting protein 2)
- PSMB8 (proteasome 20S subunit beta 8)
- PDE1B (phosphodiesterase 1B)
- POLE2 (DNA polymerase epsilon 2, accessory subunit)
- SMR3B (submaxillary gland androgen regulated protein 3B)
- PRB2 (proline rich protein BstNI subfamily 2)
- SMR3A (submaxillary gland androgen regulated protein 3A)
- COL11A2 (collagen type XI alpha 2 chain)
- PTCH2 (patched 2)
- CREB3L4 (cAMP responsive element binding protein 3 like 4)
- GPD1 (glycerol-3-phosphate dehydrogenase 1)
- FICD (FIC domain protein adenylyltransferase)
- ACR (acrosin)
- B4GALT7 (beta-1,4-galactosyltransferase 7)
- EFNB1 (ephrin B1)
- MATN4 (matrilin 4)
- SLC27A3 (solute carrier family 27 member 3)
- PTPRN (protein tyrosine phosphatase receptor type N)
- CATSPERH (catsper channel auxiliary subunit eta)
- PTK2 (protein tyrosine kinase 2)
- RAB26 (RAB26, member RAS oncogene family)
- SLC6A11 (solute carrier family 6 member 11)
- HTN1 (histatin 1)
- TMEM243 (transmembrane protein 243)
- BPHL (biphenyl hydrolase like)
- TNIP1 (TNFAIP3 interacting protein 1)
- SDK2 (sidekick cell adhesion molecule 2)
- AQP5 (aquaporin 5)
- MAST3 (microtubule associated serine/threonine kinase 3)
- CHST8 (carbohydrate sulfotransferase 8)
- CA7 (carbonic anhydrase 7)
- SLC15A3 (solute carrier family 15 member 3)
- CIDEA (cell death inducing DFFA like effector a)

Decreased expression (35):
HSD17B11, CDC20, INPP1, ADI1, VAT1, IARS2, MRPS2, ZMIZ1, HERPUD1, RALA, PKIG, CRK, FHL2, OXA1L, USP22, HDAC5, SCAND1, PROS1, APOE, LSM6, CDC25B, LRP10, SLC35F2, DCK, FBXL12,
DDX3Y, MYO18A, MRM3, GALNT15, GLOD4, ZW10, COG4, TPST1, GHR, DGKD
